Gene set: LJP009 A375 24H-dasatinib-1.11
Species: Homo sapiens
Database: Enrichr library LINCS L1000 Chem Pert
Set type: genes differentially expressed after treatment with a drug or compound
Resource: https://clue.io/

Up-regulated or higher (81):
DDX17 SERPINB1 ASPH TCN1 TMC5 SLC67A1 ITPRID2 WFDC1 PLAAT3 HMG20B ATP10B ORAI3 TPD52L1 BST2 NUPR1 APOL1 PLAAT4 MVP SLC16A6 DUSP10 CEMIP2 ATP9A PRAF2 IGFBP3 MSRB2
ERBB3 SHTN1 JARID2 HNMT TPD52 MINDY1 CYBA TPP1 CADPS2 CEACAM6 FXYD3 S100B SCD5 PAM IFITM1 MXI1 OGT KIF13B MARCKSL1 ZCCHC24 LIMCH1 USP22 MACF1 PTCH1 ITM2A
DAB2 NR4A2 HLA-DMA SULT1A1 PKP2 GOLGA8A FCGBP S100P NRCAM CTSA SCCPDH WIPI1 MAPK13 CD55 GOLGA8B IFITM2 LGALS3BP PLCB4 RCN1 SELENBP1 CSRP1 ALDOA GLRX NDUFB4 CAMK2N1
DMTF1 CUTA DYNLT3 CCL8 ETFB TOX3

Down-regulated or lower (71):
ALDH8A1, UBE2C, CDC20, FSCN1, MYBL2, H4C3, KLK5, KIF14, GINS1, MELK, FHL1, RRM2, ZMYM2, SERPINB2, CKS1B, KPNA2, ASPM, EGFR, TYMS, CSTA, CCNA2, CDC42, CLPX, FOSL1, HELLS,
NAA15, CEP55, FCER1A, GGH, EPHA3, TMPO, MSMB, FANCI, DSE, STMN1, KIF20A, EREG, YKT6, SNRPB, COL6A2, C6orf62, RACGAP1, ZWILCH, LMNB1, CCNB2, BIRC5, SLC47A1, TOP2A, EGR1, CILP,
CDK1, TACSTD2, AQP3, KLF4, KRT7, PBK, MCM4, NEK2, S100A2, KRT5, HMMR, COL6A1, EMP1, HSPA8, GINS2, HOPX, HOXA5, PCLAF, BAZ1A, RPL37A, MTHFD2
